# LJP007 HEPG2 24H-tivozanib-0.37

Organism: Homo sapiens
Source: Enrichr library LINCS L1000 Chem Pert
Set type: genes differentially expressed after treatment with a drug or compound
Resource: https://clue.io/

Up-regulated or higher (28):
ADGRG6, ALDH1A3, AQP3, AREG, CCN1, CDA, CFLAR, DPP4, DUSP6, EGR1, FOSL1, GLRX, GREM1, IER3, ITPRID2, KDR, MACF1, MYOF, NRP1, RGS5, SERPINE1, SLC35F2, SPTAN1, TBXA2R, TGFBR2,
TGM2, TM4SF1, TUBB2A

Down-regulated or lower (37):
AKR1C1 AKR1C2 APOC1 AUTS2 BEX1 BEX4 BHLHE41 CCN3 CDH1 CEBPA CLIC3 CLU CPB1 CSTA CTSZ DCN DHCR24 EPHA3 FDFT1 FGG FTH1 HMGCS1 HMOX1 IGL LGR5
MSMO1 PDZK1 PLEKHJ1 PSPH ROBO1 SCGB2A1 SERPINA1 SERPINF1 STC2 TF TMT1A VDAC1
